Gene list: GSE158834 0 V 9 PALMITIC ACID HUMAN (part 1 of 2)
Species: Homo sapiens
Database: Enrichr library RummaGEO DrugPerturbations 2025
Study: GSE158834
Set type: genes differentially expressed after treatment with a drug or compound
Resource: https://rummageo.com/

Up-regulated or higher (1394):
RPN2, RPP38, MTMR1, ZBTB43, BOD1, PHF21A, IQGAP3, THAP5, LARP1B, NGRN, ETV3, SENP6, RASSF1, WAPL, RAB39B, LENG1, FZD6, SETX, DDX39B, RBAK-RBAKDN, CDK2AP2, IMMP1L, CCDC9, ESCO1, ATP6V0A1,
MCM3AP, TSPYL2, RRBP1, SMIM29, UBAP2, PAIP1, JMY, GET4, SEC11C, PIBF1, NAA60, ZNF416, RNF44, ENY2, DNAJB9, CDR2, NCOA7, ERO1B, GNL2, DEPP1, TFPI2, MTIF2, WDR26, AFF4, ARRDC4,
LOC102724428, SUPV3L1, CELSR3, BCL10, PARP6, BTN2A1, GABRR1, SEZ6L2, TPX2, OXNAD1, SMC4, EDEM1, CRCP, ENKD1, KIN, NUF2, TBCC, SLC7A11, HDX, LRRFIP2, GPANK1, CCP110, RPS20, CSRNP1, MAFK,
MRPL58, RMP64, YME1L1, DYRK1A, ERI2, ULBP1, RIOK1, WDR83, MTFR1, SLC33A1, PRR14, ARHGEF2, DUSP8, ARF1, PAIP2, SART1, RWDD2B, TMEM214, TBL2, ZIK1, MOK, EOLA2, ADM, CPEB4, GEMIN8,
XPO6, ZNF622, AGAP9, ETV4, TXNDC11, AFTPH, GOLGB1, NPC1, SIAH1, SMOX, PLPP5, MAPKAPK2, CALU, NT5C2, TUBB2A, CCDC82, PLAA, OSTC, MBD1, CNTRL, H2BC15, ZDBF2, HSF2, CCN2, NDUFS4,
ZSCAN29, SEC24A, GADD45A, WHR1, CDC20, ARL9, DNAJA2, PNO1, TIMMDC1, RBBP6, SLC49A4, VPS28, ZNF540, CTDP1, CHMP1B, NDUFV3, NGLY1, SLC7A5, ZNF841, GPT2, FSD1L, TMEM43, SPSB3, SYP, HEY2,
EBNA1BP2, PJA2, TMEM175, SEC61B, PDIA4, SPAG9, MSTO1, GLS2, CDIPT, ZNF501, PPM1B, MOSPD1, DNAJC25, PTPN21, CIAO2B, TGDS, CPEB3, RFX3, ZNF91, DARS1, COPB2, HYLS1, PPP1R15B, FAM193B, AATF,
OTUD5, EIF3H, NUCB2, DERL2, PNPLA8, OPTN, MRPS6, SCAF1, TRMT11, CFAP20, CLIP4, UPP1, NUB1, URGCP, APLF, MYDGF, BBC3, RMC1, HDAC5, RGS16, C17orf75, KCMF1, FAM76B, WTAP, SLTM,
ZFAND3, MED10, NCAPG, DCUN1D3, FYN, ZNF853, ZNF181, TSC22D2, TRIB3, RFESD, MTPAP, RUFY1, RUSF1, GABARAPL1, TLNRD1, FOS, RABAC1, TVP23C-CDRT4, IRF1, LRIF1, RSL1D1, ARHGAP21, METTL4, XPOT, NFKBIB,
NSMCE3, POLR3C, RNF216, CDC25A, ZFR, NGDN, NOL8, RWDD1, RP9, ERRFI1, GEN1, TRIM27, ARMCX5, SEC13, TIMM23B, FNDC7, TOM1L1, CNOT10, TAF7, CCDC149, BHLHE40, KRCC1, LCA5, ZNF155, RNF13,
SLC1A4, NFE2L2, CENPL, COX7A2L, MMAB, EIF2S2, MMS22L, HBP1, GPBP1, COL12A1, USP1, TUBE1, H2AC19, YARS1, RPL15, JUN, TUFT1, BBS7, CDYL, C10orf88, FHIT, DDX49, SMC3, CEBPZ, CWC27,
EIF1, ATF4, TASOR2, RRP12, VEGFA, ATP2A2, STX3, RELB, PRPF38B, EGR2, FNTA, SRPRA, KATNA1, CCSER2, SLC25A14, SLC1A5, DPH5, CHEK1, IST1, NR2C2, ARHGAP23, ADPRM, OAZ1, RPN1, ZNF621,
CFAP73, TMF1, ETF1, EZH2, NIBAN1, ZBTB40, SLC6A9, CSGALNACT2, KRT10, BAIAP2, ZNF429, ZNF28, SPRED2, TESK1, SLC38A2, CCNB1IP1, HID1, LRRC37B, RNF24, ZNF461, SS18L2, TES, TPP2, ZSWIM8, ZNF689,
TMED9, TRAPPC8, CHAMP1, RNF146, RPS3A, ZBTB21, LOC102724560, AMMECR1L, YPEL5, RHEB, ORC6, PHF1, GCLC, ZFP69B, TBPL1, FKBP2, CDC6, ZNF674, PPP3CA, FAM204A, RAPGEF2, ZRSR2, C1orf174, PDZD8, NOL7,
DMTF1, FAM13B, DNAJC2, TENT4A, EIF5, ETV5, P4HB, ZNF37A, ERN1, SDAD1, CITED2, NXF1, CCDC22, SLC9A1, ZNF165, MTO1, FAF1, UBE2D3, PNRC1, FEM1C, MANF, RNF113A, EDEM2, MUS81, YBX3,
ICA1, SPTAN1, TXNIP, TNFRSF1A, RNF141, DRAM2, CCDC91, UHRF2, MPV17L2, INPP1, SUPT6H, EFL1, PHF21B, CLINT1, PIGA, GJB7, CDC42EP1, CHAC1, CNDP2, USP53, TNFRSF9, HSPA8, NFKB2, UTP23, BRSK1,
SERPINB8, ANXA1, ABCB1, PPIL4, CYLD, LEMD2, MARCHF5, CCDC66, CDK5RAP3, IL1RAP, USP21, USP36, PDIA3, CDK11A, GPATCH2, YJU2B, USP8, MEF2A, SLC25A23, PGM3, ZNF184, WAC, DYNLL2, ZNF250, SETD7,
TBC1D9, NSMCE2, NR4A1, ZNF85, ZNF746, MYL12A, SSR2, MAD2L1BP, GIGYF2, VPS54, NUP98, BAG3, GOLGA6L10, MCMBP, STK40, TCEAL9, DPH7, CHKA, CBX4, EBAG9, ZNF226, FBXL12, HERPUD1, THBS3, UIMC1,
DCLRE1A, CEP43, MAP1LC3B, MPHOSPH10, DNAJB11, BHLHA15, PRIMPOL, SPCS2, ZNF639, DNAAF8, PIH1D1, DDOST, GCNA, RBP7, MIA3, CDC34, CWC22, RND1, PLRG1, CSRNP2, UFL1, SPRY4, CEP15, H1-2, EIF6,
MEX3C, GPATCH1, EGFL7, SERPINC1, TUBB6, WARS1, ALKBH3, CCDC150, CXCL8, CD55, SLC9D1, MAD1L1, TMBIM1, RTN4, CDR2L, IBTK, NFIL3, RPGR, CNIH4, DERL3, SYVN1, SETD4, FAM53C, IL17F, PYCR2,
MTRF1L, CDV3, NFX1, MXD1, PDCD10, ARFGAP3, EPM2AIP1, OSER1, FAF2, ARMCX3, OSBP, KANSL2, PPP1R37, EXOSC1, NFKBIE, CAMLG, RNASEH2A, RPL10A, DNAJC10, EMD, ZNF227, GMPPB, RNF111, DSCAM, ATXN2L,
GARS1, GNL1, FBXO42, BRD2, BRIP1, WDR46, STT3A, MYEF2, C8orf76, COPE, SDF2L1, TSLP, B4GALT4, C11orf96, CCDC86, OLIG2, H3-7, TMED2, CLDN15, BTBD10, KPNA4, GMPPA, SCN3B, IRF2BP2, ADAM17,
PDXK, YPEL3, IGBP1, PAK1IP1, SGF29, EGR3, TAF1D, IL6R, CEP295, DNAJB5, RER1, HJURP, N4BP2L2, DTD1, TEX10, UBE2J1, DUSP16, OTUD1, BCDIN3D, ZRANB1, HSPA9, RNF4, GKAP1, TACC3, SEC23B,
CASP3, DUSP14, ID4, IFT46, UTP14A, HEXIM1, LRRC59, IL31, FOSB, ZNF574, LTAP1, STYXL1, ZNF700, LTN1, ERLEC1, ZNF107, PTRH2, ZNF263, NFKBIZ, GTF3C3, ERP44, CDK13, SRP19, PIK3C3, TMEM128,
HM13, ZNF550, PPIB, SNX5, LRRC8A, SBDS, ST7L, AKIRIN2, ZFP36L2, MAPK8IP1, FRG1, ZC3H11A, KLF6, RBM39, MED8, SSR3, AOC2, TJAP1, LSR, RWDD2A, CCN3, DBR1, FICD, MCFD2, ISL2,
SLC25A25, PSMC4, AP3B2, MRFAP1, PPWD1, PVR, MMP1, IARS1, SNX16, TULP3, NBPF11, ATP8B2, TYW1B, IRS2, POC5, IFRD1, TOMM70, EGR4, SND1, EMC7, THAP12, FKBPL, INTS15, PCBP3, RSPH3,
MAF1, DYM, PRNP, CHPF, AACS, SLC38A1, TXNL1, SUPT7L, TRIM26, UBN1, TRIM11, MELK, MEX3B, RNASEH2B, HDLBP, SCAF4, AGAP6, RRP8, LMAN2, FAM219A, ZNF696, PSMG1, PPP1R15A, H3-3B, TUBB3,
SGMS1, NARS1, RPL14, PHF2, GOLGA4, IFNGR1, RB1CC1, MTHFD1L, MASTL, RC3H1, TIMM9, TOLLIP, SCAND3, OGT, HTRA2, CCNYL1, NAA20, PDIA5, DYRK4, MTDH, ZNF146, ZNF93, IER3, WNK4, RSL24D1,
SEC61G, GOLGA2, MYL12B, DNAJB4, HMGCS1, KLF4, LZTS1, NOP16, TXNL4B, FBXO4, PXDC1, TYW5, COPG1, ZC3H15, ZFP36, MAGT1, DNAH17, ACD, SRPRB, SPTY2D1, PKIG, PPP2CA, SLC39A7, SCYL1, SERP1,
ZCCHC12, RAP2A, CENPN, PYCR1, NCAM2, CASP8, RSPRY1, TMEM216, USP25, NIPAL2, CLCN4, EFHC1, ZNF274, GHITM, GALK2, TXNDC5, GOLPH3L, DIS3, RHOQ, RBL1, RNF122, CHD1, CEP63, SLFN11, C2CD2L,
SYCP2L, MTRR, ZNF671, ARFGEF1, ZFAND5, SH3BGRL, DCAF12, TFRC, PTGES2, AKAP8L, SEC63, DHX36, TNFRSF12A, GFI1, SNX15, TTLL11, DUSP10, IP6K1, DHRS2, PARP16, GRIPAP1, PDCD7, MSL2, TERF2IP, ARK2N,
RNF8, ZNF410, NSRP1, DOCK3, SIL1, CALCB, ZCCHC8, LYSMD3, PSPH, ZBED3, ZNF593, PSENEN, NSUN6, JUND, ZBTB10, EIF3M, PDRG1, WRN, CTNNAL1, CRTC2, ACOT9, THOC1, TRIM4, STC2, UTP6,
BEX2, RIOK3, FNBP4, VMP1, CREB5, SAFB, EPHA2, EDEM3, LTA, GORASP2, SUPT3H, PHF20L1, ZNF180, ZNG1A, IQCB1, HECA, RAPGEF6, ATF6, COL20A1, HBS1L, ZXDC, HROB, GABRR2, ZNF595, EIF2A,
SLC16A4, CALR, RPL39, MMP10, ARIH2, SUGP1, VSIG2, TNFAIP3, GTF2B, NT5C3A, DORIP1, HBEGF, CLK4, KCNT2, CEP85L, AUP1, TAC1, TMCO1, CENPU, ZNF761, RPP14, TLK2, PCK2, PDE4DIP, UBE2D2,
ZNF585A, TOR1B, ZYX, ZFAND2A, MIB2, MED26, KRT18, STAT5B, ESRP1, TRIM5, IFFO2, CGRRF1, BTAF1, SIRT6, DCUN1D2, USP32, CCDC18, COPB1, CDKN2AIP, AKTIP, OGFOD1, FIP1L1, PSMF1, BRPF3, TMEM39A,
NUP42, CENPO, NOP14, SERINC1, EEF1E1, RPL34, RNF6, SREK1, CHCHD3, FILIP1L, SNX4, TFPT, ARL13B, BCL6, CEP89, SURF6, HMGXB3, SLC19A1, AKNA, TMEM11, NLRP4, PROK1, ELOVL5, EIF3J, UFSP2,
PRPF3, APBB1, MAX, ARRDC3, FBXO17, DNAJC1, DNAJB1, NPPC, CEBPG, IFT56, TIAL1, REPS1, CCDC47, SLC35A2, ICA1L, TATDN1, SEPHS2, NHSL1, PMAIP1, DNAJC3, DESI2, NFKB1, CNST, TMEM198, RHOB,
DLC1, CWC25, SESN2, ALG2, GADD45G, EPC1, UNC50, COLEC11, SCAF8, SLC38A9, NIFK, WHAMM, RIOK2, PCF11, ZKSCAN2, TARS1, TIPARP, KLHL24, CEP57, FBLL1, TTC17, DCP1A, RCN1, GFPT1, BTG3,
SEC31A, EIF4EBP1, EXOSC8, GAB2, STOML1, KIF24, DKC1, CEBPB, GOLT1A, ARIH1, PRCC, UAP1, OSBPL6, USO1, CAMSAP2, VGF, DNM2, DDIT3, CEP104, ZNF222, ELP2, SEC24D, USPL1, H4C15, METTL6,
RBM42, COG3, SPOP, SLC31A1, LARP6, ELOF1, KCTD13, CCDC112, DNPEP, ZNF823, SF3B5, ORMDL1, H1-0, SMAD4, DDIT4, PRC1, TMEM18, BEST1, CREBRF, RABGGTB, SARS1, SUCO, CDKN2D, TAPT1, RPL12,
RPL19, OVGP1, CIB1, MAP2K2, TAX1BP1, HYOU1, OTUD7A, SARM1, HCCS, PELI1, PLCD1, GK, HERC4, NR4A2, INTS13, USP6NL, NABP1, JADE1, ZNF433, PPP4R3B, BLOC1S3, BRD1, GPAT3, ZNF800, LMAN1,
CCDC28A, FBXO16, RPP30, CYTH1, XBP1, SIAH2, SERPINB9, OTUD7B, YKT6, UBXN11, DNAH14, RND3, VCP, HAGH, TPT1, YY1AP1, CCNJ, POLG2, IER5L, ZWILCH, YIPF2, FAM193A, SCYL2, SKA1, PTX3,
GDAP2, TRIM39, MTHFD2, HINFP, SLC7A1, CRELD2, ALG5, PREB, HSPA13, CPEB2, BUD31, N4BP2, FAM222A, WDR13, ZNF48, PELO, IFT80, MLH1, CDK7, ALDH1L2, ZNF730, PDCD4, ZKSCAN5, TAF4B, LATS1,
ATF3, CCDC174, RPS16, OSTN, CREB3L2, NFXL1, LARS1, DIAPH3, SHCBP1, CARS1, REXO2, SNAPC1, CALCOCO2, LETM2, MACO1, PQBP1, ADCK2, ZZZ3, NANS, THNSL2, ASNS, ITPKC, SGCE, NAF1, ACAD11,
SSR4, HOMER1, CNKSR3, YTHDF1, SYF2, PLEKHM2, FA2H, LTO1, TTC1, GTPBP2, YIPF5, BET1, RPL8, ZSWIM4, SRP68, TIMM17A, PRDX4, SDCCAG8, NFKBIL1, CCNC, PSAT1, NDC80, CREB3L4, DDX10, SIK3,
FNBP1, UBC, BMAL1, ITPRIP, PDIA6, R3HCC1L, NEDD4L, DNAH3, TMX3, RTL8A, MORF4L2, USP11, SARAF, FOXJ3, BOD1L1, PIP5K1A, INHBA, ZNF518B, SLC3A2, PPP1R10, PTTG1IP, ZNF697, SNIP1, GNL3, MCL1,
UBA5, SLC35B1, ALPK1, SMN2, MAP7D2, GPR3, RBBP8, TBC1D3L, RPL30, H2BC11, ATAD2B, SEC24B, EXOSC5, ZNF3, FTSJ1, HAX1, CHIC2, ZNF367, COPA, SH2D3C, TANK, AIMP2, ZNF211, WNT3, EGR1,
ADNP2, SLC35G2, SQSTM1, LYAR, AHI1, ANKRD11, DNAH6, ZNF638, MTBP, ITSN2, VEZF1, PSMD14, RAB5A, LMNA, INTS12, CHRNA4, SELENOS, ARPC5L, CTNND2, IER2, SACK1G, DCUN1D5, TASP1, TMEM208, TMEM87A,
BMS1, NEK11, LTV1, NELFE, SHMT2, GAPVD1, GOLPH3, RPS6KB1, CAMTA1, ECPAS, CCAR1, INO80, FNDC3B, ARF4, METTL25B, AKAP17A, GADD45B, ARCN1, IFT57, INO80D, LIN54, GOSR2, RNF181, ARC, MCTP2,
SEC61A1, SENP2, PRSS16, TFG, KIF5C, BEX4, CKS1B, HSPA14, CLPX, SLU7, NOP56, RNF10, NCOA5, ODF2, UBE2Q1, RIPK2, CCDC59, DHRS7B, SELENOK, TRIM36, GOLGA8B, LIG4, AZIN2, ATG13, PGR,
ZPR1, ADAMTS1, ODR4, DEDD2, DYNC1LI1, TAF3, CSNK2A2, CSNK1A1, IDE, CLK3, MFSD2A, INPP5E, TSTD2, MAFF, PI4K2A, AIRIM, CYTH2, MAFG, EIF2AK3, SIRT1, UFM1, FTL, HMOX1, DPF2, RPS7,
ZNF655, ZBTB48, ZSCAN16, SSR1, NOP58, PPM1E, MOGAT2, ZBTB35, YRDC, BARHL2, WIPI1, MBNL2, LARP4B, DENND4A, LZTFL1, CKS2, SULF1, DUSP12, DERL1, NKAP, FAM174B, ZC3H7A, ZNF75A, EIF4A2, HNRNPH1,
DBF4B, TIMM44, POLR1D, SH3GLB1, EIF1B, SURF4, PIGH, ACSL1, SERTAD1, YIPF3, PLP2, BTG1, GCC1, CMSS1, ANKRD49, BRD8, APTX, ZNF420, KRTAP19-5, JMJD6, JMJD1C, CLEC2D, TMEM231, MAP3K14, CCL7,
CCPG1, CCDC163, ARID4B, COG1, JPH3, ATE1, ENTPD7, UGDH, ZCCHC7, SEC24C, TNFAIP8L2-SCNM1, FBXO5, ALKBH1, CA13, BCAS2, CLIC1, PEA15, NEK1, CCNL1, GPN2, ZNF777, ZMYM5, GABPB1, ODAD4, ASGR1,
OSBPL2, ZFAND1, MGAM2, WDR45, AHCTF1, STK24, LRRC49, ZNF266, ABI1, CHPF2, MARS1, PDPK1, GGNBP2, TFE3, ALAS1, PYGM, PRKRA, DNAJA1, SMN1, TAB2, RAB1A, TMED7-TICAM2, RHEBL1, SOCS4, WDR47,
UBALD2, RBM15, ZNF529, KDM6A, WDR11, ISCA1, SEL1L, CEP120, GMNN, PROSER1, UGGT2, MIS12, STX5, ZNF43, CEP95, GPKOW, UXT, ARHGAP39, PJA1

Down-regulated or lower (1790):
NCSTN, FLRT3, ITPKB, CORO1C, RND2, MMP16, PIP4K2A, BMP2, C1R, MCM4, UNC45A, HS3ST3B1, EIF4A1, SEPTIN8, CENPX, MECR, GABRB3, FKBP10, SLC16A10, NAGA, DLX1, MARCKS, SF3A3, ARL6IP5, PTGES3,
CSE1L, CA2, TRHDE, FLRT2, ANXA6, YAP1, PWWP3A, SPRING1, NPPC, UBASH3B, U2AF2, NKD1, ACACA, PSMA7, ATXN7L3B, SLC10A4, NDUFS5, SH3RF3, MED24, CENPM, ZMAT2, PAFAH1B1, NEK9, CENPF, KBTBD11,
ERG28, NUP133, MYBBP1A, EEIG2, RCAN3, CELF2, VPS53, DUSP19, VAT1, CDK2, DPYSL2, UQCR11, DCAF7, PI4KA, DCTN1, AGAP3, SLC29A1, MELTF, CTNNA3, KIT, MIMS2, CTTNBP2, SDHC, COL4A1, MAP2K4,
EDNRA, RASL11B, MYH10, ACADS, MGST2, KRR1, AGO1, TRAF3, THRAP3, NRP1, ROBO2, LRP2, ESRP2, FAAP100, UBA1, CGNL1, NRDC, IGSF1, MEST, CARM1, ZNF362, SELENON, UBL7, ATP11C, IFT172,
KBTBD4, NR2F2, TCF7L2, MYL6, PTCHD1, FKBP8, CCAR2, JARID2, IFNAR2, CD63, ZNF287, PRKCQ, SFXN1, MPPED2, CKMT1B, CPNE7, SEPTIN9, VOPP1, PNMA2, CNOT7, ORC3, DPY19L1, MINK1, PODXL2, CDK5,
LAPTM4B, IDH2, HDHD5, NME1, HPS4, PGAP3, RBBP9, ITGA2, LIN7A, NLGN2, HEATR1, PRSS12, MICOS10, ARHGAP8, KDM5C, KIF1C, IRF2BPL, TP53I11, PCYOX1, IGF1R, DICER1, FNIP2, VPS72, PTPRZ1, SMAD9,
CXCL16, EGLN3, MATK, SUMF2, KCNK2, ACO1, FAM234B, NDUFB10, CARMIL1, MIEF2, MDH2, SORBS3, TARS2, LGI2, ELMO1, CHDH, TBCD, RAB11FIP4, KLHL14, NOTCH3, GCHFR, TSPAN7, RABL2B, PARP11, UQCR10,
LDHB, ADGRL3, ADAM11, MYCBP, PRDM10, CSTF1, ACVR2B, COL18A1, DLX5, SBF1, RRM1, PTPRF, TBC1D9B, ZBTB47, DAZAP2, SGCD, GABARAP, CDH11, TYRO3, TOMM22, METAP1, GSE1, GNS, ATP5ME, MRI1
